Organism: Mus musculus (genes given as human orthologs)
Source: Harmonizome dataset RummaGEO Gene Perturbation Signatures
Set type: gene perturbation
Association: gene-gene perturbation associations by differential expression of genes across RNA-seq samples from NCBI GEO
Measurement: gene expression by RNA-seq

Increased expression (824):
AAAS AARS1 AARSD1 ABHD14A ACAT1 ACKR1 ACOT7 ACP1 ACSF3 ACSL5 ACTB ACTR3 ADAMTS6 ADAT2 ADPRH AEN AFG1L AGPAT1 AGPAT2 AHCY AK2 AK7 AKAP1 ALAD ALDH18A1
ALDOA ALG3 ALG8 ALYREF AMPD2 ANAPC11 ANKRD27 ANP32B ANP32E AOC2 AP1S1 APOBEC3H ARF6 ARFIP2 ARHGAP39 ARHGEF9 ARL1 ARL6IP4 ARMC9 ARPC4 ASRGL1 ATF4 ATG9B ATIC ATP5ME
ATXN10 AVEN B2M B4GALT5 BABAM1 BACC1 BAG1 BAG2 BAK1 BATF BATF2 BBLN BBS12 BCAP29 BCAT1 BCCIP BCL2L1 BCL7C BDH2 BDKRB1 BID BIN3 BLMH BLOC1S6 BLVRA
BPHL BRI3BP BSG BST2 BTBD19 C11orf98 C16orf46 C1QBP C3orf18 C5orf22 C6orf89 C8orf33 C9orf152 CAB39L CAMKK2 CAPG CAPZB CARS1 CASP8 CCDC116 CCDC12 CCDC124 CCDC191 CCDC40 CCDC50
CCDC57 CD160 CD200 CD274 CD320 CD3G CD48 CD84 CDC123 CDC25A CDCA7 CDCA7L CDK4 CENPV CENPX CEP131 CEP89 CETN2 CFAP410 CFDP1 CFL1 CHCHD3 CHCHD6 CHID1 CHLSN
CHMP2A CHST2 CHST7 CHSY1 CHSY3 CIAO2A CINP CISD3 CISH CMC1 CMC2 CNDP2 CNIH1 CNIH2 CNPY2 CNTROB COASY COL6A2 COLGALT1 COMMD10 COMT COMTD1 COPS7A COPS7B COPZ1
COQ3 COQ4 COX5A COX6B1 CPLX3 CPT2 CRELD2 CROCC CRTAM CRTAP CRYL1 CSF2 CST7 CSTF3 CTSZ CWC27 CYB5B CYCS DAGLB DAPP1 DBI DBNDD2 DBT DCTD DDOST
DDT DET1 DHX34 DHX58 DMAP1 DNAI3 DNAJB11 DNAJC1 DNMT3A DPAGT1 DPY19L1 DUSP29 DUSP6 DYM DYNC2I2 DYNLL2 DYNLRB1 E2F6 EAF1 EBI3 EBNA1BP2 ECI1 ECSIT EDF1 EEF1E1
EFHD2 EGR1 EGR4 EIF2B3 EIF4G3 EIF5A ELMO2 ELOF1 ELOVL1 ELP3 ELP5 EME2 ENOX1 ENOX2 ERCC1 ERG28 ERGIC1 ERH ERI3 ESD ESRRA ETFB ETFBKMT EXOSC2 F2R
FAABTP FAAP20 FAAP24 FABP5 FAM162A FAM174B FAS FBN1 FBXO36 FBXO4 FDFT1 FDPS FERRY3 FH FKBP2 FLAD1 FLOT1 FLYWCH1 FNIP2 FOXH1 FOXP4 FZD9 G6PC3 G6PD GAD1
GADD45G GAL3ST1 GALE GALK1 GALK2 GALM GALNT3 GAR1 GATA3 GCDH GCSH GEMIN8 GFI1 GFM1 GFM2 GGH GHDC GLB1 GLIPR1 GLIPR2 GLRX3 GMPPA GMPPB GNG12 GOLGA7
GORASP1 GPATCH4 GPR65 GPR83 GPR84 GRAMD1B GRWD1 GSDMD GSKIP GSR GSTZ1 GTF2H3 GTF3A GTPBP10 GUCY1A1 GUSB GYG1 GYS1 HCN4 HDGF HDHD2 HEMK1 HIBCH HIKESHI HILPDA
HIRIP3 HIVEP3 HK1 HK2 HLA-DMA HMGCS1 HRH2 HSD17B7 HSP90B1 HSPB7 HYAL2 IDI1 IFRD2 IFT27 IFT38 IGF2BP1 IL12RB1 IL15RA IL2 IL2RA IL3 IL4 IMPA1 INO80C INSL6
IRAG2 IRF1 IRF8 ISOC2 JAML JOSD2 KATNB1 KCTD13 KDELR2 KEAP1 KIAA2012 KIFAP3 KLHDC2 KLHL26 KPNA2 KRR1 KRTCAP2 KXD1 LAD1 LAP3 LCP1 LDLRAD3 LGALS3BP LHFPL1 LIF
LIPT2 LMAN1 LRRC20 LRRC59 LRRC61 LRRC63 LRRK1 LRWD1 LSM3 LSS LTA LY6D LY6K LYAR LYPLA2 MAB21L2 MACROH2A2 MAGOHB MANF MAP2K5 MAPKAP1 MCFD2 MCM2 MCOLN2 MCU
MDFIC MEA1 MECR MED7 MEMO1 METRNL METTL1 METTL21A MFSD12 MIA2 MIEN1 MIGA2 MLF2 MLH3 MMADHC MMD MREG MRM3 MRPL11 MRPL12 MRPL17 MRPL27 MRPL39 MRPL44 MRPL51
MRPL52 MRPS14 MRPS15 MRPS2 MRPS27 MRTO4 MTFP1 MTG1 MTHFD1 MTHFD2 MTHFSD MVB12A MYC MYO1D MYO6 NAA10 NAA38 NABP2 NAF1 NCBP2 NDC1 NDUFA12 NDUFA13 NDUFAF7 NDUFAF8
NDUFB9 NDUFC2 NDUFS8 NELFE NFIX NFS1 NFU1 NHP2 NIFK NLGN2 NLRP6 NOA1 NOP16 NPEPL1 NR2F6 NSDHL NT5M NUDCD2 NUDT1 NUDT19 NUDT22 NUDT5 NUDT8 NUP37 NXN
OLA1 OMA1 ORAI3 ORMDL2 OST4 OSTN P2RY2 P4HB PA2G4 PACSIN1 PARK7 PARP10 PARP12 PARP3 PARP9 PARVG PCDHGC4 PCSK4 PDE6D PDIA4 PDIA6 PDRG1 PEBP1 PFAS PFDN1
PFN1 PGAP2 PGAP3 PGBD1 PGD PGK1 PHKB PHLDA3 PIGU PIM2 PITPNA PLA2G6 PLAAT3 PLAC8L1 PLOD3 PLSCR3 POLD1 POLE3 POLL POLR2F POLR2H POLR3H POMGNT1 POMP POMT1
POP1 POU2F2 PPA1 PPIB PPIF PPIL3 PPM1J PPP1R14B PPP1R9B PPP3CC PPP6R2 PRAF2 PRDX3 PRDX5 PRELID3B PRIMPOL PRNP PRODH PRORP PROS1 PRPF31 PRPF40B PRR22 PRR5 PRRC1
PSAT1 PSMA4 PSMA5 PSMB10 PSMB4 PSMB5 PSMB8 PSMB9 PSMC5 PSMD10 PSMD8 PSME1 PSME2 PSMG1 PSMG2 PSMG3 PSPH PTGDR2 PTGR2 PTP4A3 PTPA PTPMT1 PTPN6 PTPN7 PTPRCAP
PTRH1 PTX3 PUM3 PUS10 PWP2 PYCR1 QNG1 RAB19 RAB28 RABL2B RAD1 RALB RAP1GAP RBM45 RBMX2 RCC1 RCN1 RECQL5 REXO2 RFTN1 RGS3 RMDN3 RMI2 RNASE12 RNF121
RNF149 RNF19B RPF2 RPIA RPN1 RPP38 RPS27L RPS6KA1 RRAGD RRS1 RSAD1 RSU1 RTCA RUSF1 RUVBL1 SAMHD1 SANBR SAXO2 SCARB1 SCLY SCRN3 SDF2L1 SDHAF3 SEC22B SEC61G
SELENOF SEMA7A SENP1 SEPHS2 SEPTIN11 SEPTIN9 SERPINC1 SET SFXN1 SH3BP2 SHFL SHMT2 SINHCAF SIPA1L3 SKAP2 SLAMF9 SLC14A1 SLC1A5 SLC25A1 SLC25A11 SLC25A20 SLC25A39 SLC25A47 SLC29A1 SLC2A6
SLC30A2 SLC33A1 SLC35B1 SLC35B2 SLC35H1 SLC61A1 SLC9A8 SLCO4A1 SMARCB1 SMIM33 SMYD2 SNAP47 SNN SNRNP25 SNRPA SNU13 SOCS1 SOCS2 SOD2 SORBS3 SOX12 SPAG7 SPCS2 SPIRE1 SPRY1
SPTLC1 SQLE SREK1IP1 SRM SRR SRSF1 SRSF9 SSBP4 SSR2 SSR4 SSU72 ST3GAL4 ST6GALNAC4 ST6GALNAC6 STAP1 STAT2 STIP1 STK39 STOX1 STX18 STX8 SUPT3H SUV39H2 SYNGR1 SYNGR2
TADA2A TAF12 TAFA3 TALDO1 TAP2 TAPBP TASP1 TBC1D7 TBCB TBCCD1 TBKBP1 TBX21 TCF15 TDP1 TECR TEDC2 TELO2 TEN1 TFDP1 TFRC TG THAP1 THAP2 THOC3 THOP1
TIMM10 TIMM17A TIMM17B TIMM22 TIMM50 TIMM8A TIMMDC1 TKT TMCO1 TMED2 TMED3 TMEM106C TMEM109 TMEM140 TMEM14A TMEM164 TMEM17 TMEM185B TMEM205 TMEM230 TMEM242 TMEM256 TMEM260 TMEM33 TMEM79
TMEM97 TMSB4X TNF TNFRSF9 TNFSF10 TNNT2 TOMM40 TOMM6 TP53RK TPI1 TPST1 TRAPPC1 TRAPPC2L TRAPPC4 TREML2 TRIM37 TRIM8 TRMT10A TRMT5 TRMT61A TRNAU1AP TRPM6 TSEN15 TSEN2 TSEN54
TSFM TSLIG1 TSLIG3B TTC8 TTPA TUBA1B TUBA1C TUBA8 TUBB4B TUSC3 TVP23B TXN TXNDC12 TXNDC5 TXNRD1 TXNRD2 TYW2 UACA UBASH3B UBD UBE2F UBE2L3 UBE2L6 UBE2M UBL3
UBOX5 UBXN8 UCP2 UFC1 UMAD1 UNC13B UQCC2 UROS USB1 USP18 USP5 USP50 UTF1 UTP11 VDAC1 VDAC3 VEGFB VMA12 VMA22 VMP1 VPS25 VPS35L VPS45 VPS53 VPS8
VTI1A WARS1 WDR1 WDR73 WDR83OS XAF1 YARS1 YBEY YBX1 YBX3 YDJC YWHAG ZBTB12 ZC3H7B ZDHHC6 ZFAND3 ZMAT5 ZNF296 ZNF706 ZNF768 ZNHIT1 ZRANB2 ZSWIM9 ZYX

Decreased expression (1147):
L3MBTL3, HIPK1, ACTN1, GTPBP1, S1PR1, APLP2, NFATC3, GPBP1, FBXO33, SIRT1, AAK1, PIK3IP1, BRWD1, DYRK1A, MARK3, GYPC, TDP2, SLC27A4, ACKR3, HBP1, TTL, LBH, NFATC2, EML5, AGO3,
CPSF7, SPEF2, ARMCX2, TGIF1, MAF1, LNPEP, MAP3K2, IFNAR1, FGFR1, RELCH, ULK1, ZEB1, TP53INP2, DENND2D, ZBTB44, KBTBD7, AIG1, SMARCA2, ITPK1, POT1, PPP1R15A, CHIC2, PDE3B, RPRD2, UBE4B,
F2RL1, IKBKE, PCED1B, DGKE, NCOA2, ZDHHC20, PAG1, SSH2, PWWP2B, TACC1, MAML2, ENPP1, ATP1B3, KIAA0040, PTTG1IP, SPATA2L, NRDC, MDM4, KMT2C, ATG14, PPM1L, MED12, PER1, GALNT7, CLK3,
IMPACT, SPAG9, ARHGEF10, SLCO6A1, MBTPS1, FOXJ2, TPM4, BAIAP2, SH3GL1, ACAD9, VEZF1, IL6R, USP47, CDKN1B, TOPORS, MMS19, FAM199X, ARL5C, MTHFR, GCC2, KLF7, CNST, MXRA7, AGO2, YIPF4,
GAN, MAN1B1, SGMS1, SIK2, SPNS1, JAK1, ODF4, FBXO32, LYSMD3, BCLAF1, DDX6, RSRC2, TVP23A, PRKAR1A, TMEM170B, ACTR1A, INO80D, UNKL, UBASH3A, GPR132, HYCC2, P2RY14, MATR3, AMMECR1L, SLC12A7,
TMX4, SMC6, SS18, PPP2R5C, CAMSAP2, DZIP1, SPTBN1, SCML4, ZBTB11, ZNF326, TSC22D3, TOB2, KLHL28, BIRC6, ETS2, EPB41, SON, MIB1, CPEB2, DHX40, DNAJB4, LRIG1, FAM120B, IPO9, ARID4B,
TFE3, ZYG11B, TMEM127, JADE3, ZC3H14, IGF2R, SLC25A27, SUN2, CREBRF, RNF145, TMCC1, GGPS1, SLC35F6, SKI, PAFAH1B1, HIVEP2, PLEKHN1, SFSWAP, MAN2C1, TLE4, CHFR, HERPUD2, CCDC186, SPTAN1, ATF7IP,
ALS2CL, VPS33B, XRRA1, SIKE1, DOCK10, PLAG1, C12orf60, RGS2, RAB3IP, ZW10, YTHDC1, PDE2A, SMAD7, ZNRF1, MICALL1, ENPP4, TOP2B, TDRP, GABRR2, PEA15, SIN3A, DGAT2, ZNF655, CCDC88C, MBNL1,
SLU7, SBF1, CCDC117, GRK6, ABI1, DGKH, ARL5B, MBTD1, EHD3, PLCG1, AFF4, RC3H1, UBR3, SLAIN1, TMEM9B, ELOVL7, RRAS2, TINF2, MBNL2, EPC2, ANAPC2, KBTBD2, CAPN7, SETD3, PNPLA8,
NIPAL3, DICER1, IL7R, ETAA1, FAAH, TUT7, BRD4, CIRSR, SBK1, DDX46, TCF7, MXI1, EZH1, MACO1, BIRC2, TUT4, OR5AU1, REV3L, FBXO25, GXYLT1, RAB35, IFRD1, CAMK1D, MIER1, PLEKHA1,
SRRM2, RIC8A, CCSAP, LTN1, KAT6B, NIPBL, WDR72, STK10, CYTIP, CDK19, RMC1, GOLPH3, RAB33B, PGAP1, ATG2B, QKI, PDCL, PCNX1, SNX30, LRIF1, STAU1, GCH1, JMY, NPAT, CCDC81,
ZNF280D, MADD, IREB2, YTHDC2, RSBN1L, BPTF, ZHX2, HEY1, TBC1D23, SLC25A28, LMBRD1, KMT2E, PHF20L1, MAT2B, KLHL24, MAP4K4, DENND5A, CPM, VIPR1, PRPF18, HOXD3, DDX5, SMAD4, DCAF8, PTPRU,
SMC4, LMBR1L, ZDHHC9, CEP120, MDGA2, ARID2, ZFX, BNIP3L, PNRC2, GNG8, GRAMD2B, PCF11, C9orf72, ABHD17B, SIK1, OTULINL, TRAPPC11, R3HDM1, RELB, EPB41L2, USP2, SORCS2, STAM, POLG2, CNOT6L,
TNIP1, ACVR2A, ACBD5, ZMYM2, LMTK2, HMBOX1, SH3PXD2A, RAD21, ZNF385B, HEXIM1, SLC25A3, ACP3, PRRC2C, DYNC1LI2, USP28, BTBD7, PRKAG1, FEM1B, AFF1, NCAPD3, DLGAP4, AKAP13, GLA, FAM193A, PRR7,
ELOVL5, MAP1LC3A, CWC25, SETX, TAOK1, CNOT6, PHF13, CCNT1, RGS11, CYTH3, YY1, MAP3K1, ACCS, TMEM123, PIK3R1, PPP2R2D, SLC38A2, TCP11L2, SS18L1, PARD3, PIAS1, WIPI2, PAK1, PKD2L2, FBXO3,
DGAT1, GABPB1, DMXL1, TOB1, GAK, GLG1, STK38, PIK3CA, MFSD6, SLC35B3, SLC49A4, TLK2, EMSY, SLC9A6, KANSL3, RBBP8, DNAJB12, ITPR2, CEP97, GRB2, OXR1, ABCG1, KDM1B, USP38, SAMD8,
ITGA6, GNPTAB, FOS, AMIGO2, PPP6R3, SEL1L, WAPL, PDS5B, RNF103, ZNF318, PTBP3, ITSN2, CHD6, KLF3, NPC1, MARCHF6, CEP57, WIPF2, KMT5B, PXK, ERCC4, OSBPL9, ZNF436, HNRNPUL2, POU2F1,
ZC3H3, DOCK2, RMND5A, DMTF1, SMG6, TBC1D16, HID1, FRAT2, RBM33, PAIP2, RAB3GAP2, RALBP1, NCOA1, GPATCH8, WNK1, SUPT4H1, NSG2, STK35, PRKCB, CYLD, ACAP2, FBRS, FYTTD1, IGFBP4, SP3,
PPFIA1, PAN3, ARRB1, DYRK1B, FOXO1, NKTR, TTC17, POGZ, SMPD2, PHAF1, PRRC2B, CHD2, SCARB2, CREBBP, MIDEAS, CCAR1, NT5C2, SLC23A2, FHIP2A, FNBP4, WASHC4, KLF11, RASA3, IST1, KMT2B,
PPP1R13B, HERC3, TSGA13, SNX4, FBXL20, VPS37B, RTN4RL1, FRS2, SYNRG, PLEKHA5, TOPBP1, MAP4K3, TNKS2, BCL9L, DDI2, ABCA1, PNRC1, RPS6KB1, INPP1, USP53, FGD3, KDM7A, CD28, FOSB, ATXN7,
OSTM1, ATP9B, ASH1L, SLC6A7, ANGEL2, CARD11, DYRK2, ATP6V0D1, DCTN4, YES1, SUCO, OTUD3, KDM6A, GAPVD1, CMIP, ZBTB1, MED1, FYB1, PPM1D, FBXL3, BRAP, TDRD6, CLK1, GUCD1, NIPAL1,
STX1A, NXF1, ZSCAN18, AMZ2, ABHD2, TUBGCP3, BOLL, CRAMP1, KDM3A, ETFDH, MEX3B, TMEM120A, HSDL1, CD55, ATAD2, PCNX3, PDE4B, PIK3C3, MCTP2, JMJD1C, TMEM87B, SLC66A2, ARMCX5, PTP4A2, UBN1,
CCSER2, TNRC6C, HECTD3, CREB1, RNF14, CNNM4, MTMR12, TMEM63B, TMEM135, ULK3, STAG2, GNAL, SLC25A51, B4GALT3, TOR1AIP2, CEP350, PWWP2A, MXD4, LASP1, ROCK2, SRSF11, PLEKHM3, TMEM245, STK17B, NMT2,
PIK3R4, UBXN7, TSHZ1, EIF2AK3, TPRG1L, CENPT, PRKAA1, CCNYL1, PIAS2, RAPGEF2, GTF3C1, PALS1, TRAPPC8, GMCL1, PACS1, IL17RA, UEVLD, TSC1, PTTG1, SRPK1, SF3B1, MEF2A, RIC8B, AP4E1, USP12,
MED13, CCPG1, TGFBR2, STK24, BAZ2B, SNX14, CASP2, SYTL2, ERO1B, STRN, TNKS, WASL, PNPLA7, BEND4, MFN1, STX5, ATXN7L1, UGGT1, USP48, CHD8, JARID2, AP2A2, EDEM1, GALNT2, ACBD3,
AXIN2, TBXA2R, PLCXD2, CLCF1, DAZAP2, CASC3, SLC25A40, PRKD2, PCSK7, SMC3, STRIP1, BRD9, HECTD1, CBX2, STK26, DBF4, DCAF6, YTHDF3, MDM2, ARL2BP, MAPK9, TBC1D22B, MAN1A2, FAM117B, VWA8,
LATS2, RBM48, RB1CC1, ESYT2, WWP1, AFAP1, DUSP1, SCYL3, APC, ITPR3, DIPK1A, FEZ2, ATP8A1, BROX, KLHL3, KIF21B, INPP5A, ANKRD12, DENND4A, CRTC3, HELZ, HERC1, MYO1B, RETREG1, ASXL1,
ATRX, C1orf21, UPF2, CHD7, CENATAC, RNF2, TSC22D2, PDE7A, WDR44, PSIP1, IKBKB, KDM1A, GPRC5B, TRAK2, RHOD, STIM1, ABLIM3, FAM76A, COQ10B, NBR1, ANKRD11, KDM5A, PSD, WDR37, FAM13B,
TBC1D14, ATF2, KIDINS220, CTPS2, PDE4D, MAP3K3, TAB2, MED14, NPEPPS, CRLF3, MEF2D, ATP6V1D, BRD1, TMEM63A, CDK16, ARMCX4, UBN2, PPIL4, TRIP11, CAMK4, C6orf62, RASGRP2, SMARCC2, CTSF, KDM4B,
MKNK2, HPS5, TNIK, SMURF1, TBC1D31, KCTD20, TMEM184B, BRD10, ZNF592, TNFRSF1B, SYNE3, HUWE1, ZC3HAV1, FNDC9, WAC, NFATC2IP, DUSP11, SETD7, AKIRIN1, CCNG2, PUM1, WDR45, IFNGR2, PPM1A, TENT5C,
FAM149B1, DYNC1LI1, SEC22C, EPG5, FANCI, MACF1, IRS2, RAMAC, TTC3, ADAMTS7, FAM107B, KLHL15, CDKN2AIP, RALGAPA1, SLC35E2B, WDR48, GPBP1L1, KIF1B, RNF8, CR1L, UBE4A, ZBTB20, IER5, ARHGEF18, TLK1,
KHNYN, SESN1, FAM53C, RNF38, LRCH3, IP6K2, TRPS1, RWDD2A, PCMTD2, PPP1CB, SARAF, NRIP3, SYNE1, PDE8A, RYBP, LLGL2, ZNF652, KLF2, GRAP2, CDAN1, FAM91A1, PIK3CB, MATCAP1, TSPAN13, MTMR14,
MTURN, SMC5, TCF25, FAM78A, GINM1, BCOR, MAFF, GJD4, SLC25A36, PHF3, INPP5F, ING3, AP3D1, MED13L, PTPN22, TECTA, BMAL1, MTMR6, SNRNP48, KDM2B, PITPNC1, MTMR10, MSL2, ATP1B1, TET3,
USP22, ANKRD13C, FCHO2, RBFA, GATAD2B, CRTC2, RBM39, ELF2, FOSL2, GLE1, SLK, DOCK11, SGK1, RNF138, RFX3, CBX7, CLASP2, DOP1A, THOC2, LDLRAP1, SIDT2, KLHL6, CCNL1, MAN2A2, ANKRD16,
SPATA13, NR1D1, IRF2BPL, RNF111, DNAH17, GPCPD1, TRIM33, ZNF382, ZNF335, SKIL, NARF, ST8SIA1, KLF13, CRACR2A, GPD1L, RTF1, SUSD6, BRD8, QSER1, SRPK2, STARD5, PIP4K2A, SERINC1, EP300, MAML1,
ABTB3, PRDM10, TMEM167B, SESN3, MRS2, ZNF740, ST8SIA4, MED23, RNF31, SLC43A2, ZCCHC12, DNAJC18, ST8SIA6, NHERF1, KCTD10, MIA3, GOLM1, FANCM, N4BP2L1, LENG8, CRYBG1, TWF1, CFAP20, HEG1, DGKD,
KREMEN1, USP32, TRIM39, CCNI, LRRC8D, DNM2, WHAMM, SQSTM1, BRAF, INPP5K, NRARP, STK38L, ZHX3, ITPKB, PRKX, ANKRD50, ZMYM1, BLTP1, SHLD1, TNRC6A, ZSWIM6, LIPA, TMEM71, RAB14, PCGF3,
CDK13, ZBTB34, TNRC6B, HDAC6, NFRKB, RANBP6, HELB, PTAR1, UBE2H, NUP98, ZC3H12A, LEMD3, MAP2K4, GLYR1, USP3, ZNF142, TPP2, ATG2A, IRAK3, SLC12A6, TMEM131, IRF6, ICE1, DGKA, KANSL1,
KMT2A, CBFA2T2, GPAT3, RCAN3, RBM5, SLC20A1, BICRA, ZBTB10, PPP1R12B, MSL1, NUFIP2, ANTXR2, RIOK3, SETD1B, RASSF7, SLC25A25, RASSF3, SETD2, OSTF1, RICTOR, FANCC, COLGALT2, TMEM243, SYNJ2, LIN54,
PEAK1, GSK3B, CENPL, MARCHF7, MAP3K9, HECA, VCL, CTNS, ETS1, PPP2R5A, BICDL1, DENND2C, EP400, UTRN, ATG13, DIP2B, SEC14L3, ATRN, NCOR1, TAX1BP1, SLC15A5, RPA1, MAP1LC3B, KDSR, SIPA1L1,
S100PBP, RANBP10, UBR1, TNRC18, RFLNB, EDC4, TP53BP2, SECISBP2L, OR51E2, UBR2, UBAP1, TRPM7, MED9, SNTB1, NRIP1, ATL3, TXNIP, PRR14, TNFAIP3, IQCB1, ARHGAP31, SMCHD1, TRPC4AP, KLF6, SLC30A1,
POU6F1, GNA13, CDS2, C2CD2L, ELL, INSR, FZD5, CSRP1, OGA, ZFAND2A, THADA, DUSP10, BAZ2A, GIGYF1, PALM2AKAP2, CTDSP2, TMOD3, ZFP36L2, STK4, CEP192, KLHL18, MAU2, CPLANE1, PGM2L1, USP9X,
CYTH2, GPALPP1, CBL, WDR26, HPS3, PCNT, HEATR5A, OSBPL8, LIN9, NR1D2, DONSON, RETREG3, XPO6, SMURF2, R3HCC1L, RAD18, PALM3, MON2, SLC38A12, MSL3, STXBP3, VGLL4, HADHB, ZNF597, TAPT1,
ZNF395, ZBTB21, SLC38A3, NAPG, LATS1, LGMN, DNAJC5, MAST4, UGCG, SYNJ1, MLXIP, FRAT1, SNX18, GIT2, TAF1, DAG1, WNT5B, PREX1, CERS5, RSF1, DCLRE1C, SIDT1, RLF, ZZEF1, ZBTB2,
MOB2, TBC1D15, BSDC1, PMEL, SETDB1, TANC1, AVL9, GRAMD1A, SRRM1, PIP4P1, ARID1A, MAPK14, CHP1, GCFC2, SASH3, ARNT, SOS1, TGFBR3, TOLLIP, SUPT5H, C1GALT1, EXT1, HINFP, SPECC1L, NRBP1,
FBXO38, CPEB4, RAMP3, USP33, SMYD4, IQGAP2, ZNF605, PIP5K1C, GDI2, B4GALT1, MMP11, UBE2J1, EDEM3, CSRNP2, SORL1, RC3H2, ATP7B, PEX5L, LPXN, ZNF703, EPC1, ULBP1

Gene set: GSE151782_2_v_0_aim2_mouse
wt 0h strain background c57bl6 /variation control spleen cd4+ cells vs aim2 / 6h strain background c57bl6 /variation stimulation anti cd3/cd28 spleen cd4+ cells ko (RummaGEO, )
Study: GSE151782
Link: https://rummageo.com/term-search?q=GSE151782
